Gene set: TAF2
Species: Homo sapiens
Database: Harmonizome dataset CM4AI KOLF21J CRISPRi Gene Perturbation Atlas
Description: TAF2 RNA polymerase II, TATA box binding protein (TBP)-associated factor, 150kDa. Initiation of transcription by RNA polymerase II requires the activities of more than 70 polypeptides. The protein that coordinates these activities is transcription factor IID (TFIID), which binds to the core promoter to position the polymerase properly, serves as the scaffold for assembly of the remainder of the transcription complex, and acts as a channel for regulatory signals. TFIID is composed of the TATA-binding protein (TBP) and a group of evolutionarily conserved proteins known as TBP-associated factors or TAFs. TAFs may participate in basal transcription, serve as coactivators, function in promoter recognition or modify general transcription factors (GTFs) to facilitate complex assembly and transcription initiation. This gene encodes one of the larger subunits of TFIID that is stably associated with the TFIID complex. It contributes to interactions at and downstream of the transcription initiation site, interactions that help determine transcription complex response to activators. [provided by RefSeq, Jul 2008] (NCBI Entrez Gene Database, 6873)
Set type: gene perturbation
Association: gene-gene perturbation associations by differential expression of gene A following perturbation of gene B
Measurement: gene expression by RNA-seq

Increased expression (241):
FER1L6 OR2B6 PNMA5 RRAD AZGP1 SHC2 FOXR1 NPSR1 SULT1A3 MEI1 GABRA4 HES5 TRIM10 XPNPEP2 HMGCLL1 LRRD1 HTR6 MAP3K7CL UCN CST9L SLC46A1 HEATR9 OR52A5 MITD1 RFPL2
C2orf78 PBDC1 CRYAA TSNARE1 THEMIS PRR29 CCDC87 CD180 SCIN EBI3 MRC1 SLC39A12 NOTUM MS4A15 SLC6A2 ROMO1 CRX CPB2 TTLL8 TTLL2 LGI3 ACOT12 GRM6 TMEM276-ZFTRAF1 ERG28
HAO2 DDC AVPR1A PNLIPRP1 BNC1 SPI1 ZNF221 TMIGD1 GIPR GMCL2 LORICRIN NOTCH2NLB LOC124902436 GREP1 MYMK EZHIP GLYATL1B MUCL3 CFAP107 SPACDR CFAP100 TMPRSS6 ABCA9 PCDHB10 TNFSF13B
TLE6 RAB4A ZNF436 IZUMO4 OR2A5 FRMD7 TBX20 NTRK2 DAO OR8D4 MS4A5 LTK SHC4 TAS1R1 HSPB6 REC114 SCRT2 NPIPB9 OR2AT4 SCN10A SRL DBH C11orf91 TEX19 PLA1A
FBXO47 CLDN16 CYBB CTXN2 PRND PRSS57 DHRS7C ARL13A FCRLB APOH PRR23A MUC16 AMOTL1 CAMK2A ADAM8 ASTL SULT2A1 HAMP HKDC1 RSAD2 CBX8 TTC9B PALMD SHISA8 LGALS14
C5AR2 GALNT15 SLC17A4 TMPRSS15 BPIFC CHIA ZPBP BTG4 SERPINC1 GOLGA8M IL17D CACNG3 OR52N2 CHST5 SLC8A3 GBX2 POU3F2 SCN3A NMBR TSPAN16 SAMD7 KCNJ16 TLCD2 RERGL CDH19
CLPSL1 CETP IRX1 ATP2B1 H3-3B APRT TMSB4X IGSF23 ARMC12 TUBA1B JAKMIP3 REC8 IGFL4 CRYZ PMEPA1 ATP13A3 PREP FTL CEBPA MACROH2A1 POLR3GL IL4R APPL2 ZNF580 HSP90AA1
PRKDC MRPL12 DIMT1 ZNF593 FDXR FN1 E2F5 HARS1 ELP5 CCDC122 NSUN7 TCOF1 C1orf122 TSPYL1 PLPPR1 RRS1 PCDH11X EFNA2 USP30 RTL8C SRP14 H2AC6 SNX14 RNF40 EXD2
SELENOW RBM15B H3C10 ZRANB2 NAA80 SIPA1L1 H2AC20 KCNQ2 ISG20 SMARCA5 USP10 MYO15B CBR4 CALM1 GPAM H4C3 TNPO1 POU5F2 HSF1 LCAT FAM117A VPS18 GPR146 S1PR1 GNMT
CFAP70 BTN3A3 HECW2 CCL28 CCDC107 TACR3 ARMC9 TSPOAP1 JUND DHRS4L2 MRPS7 CGREF1 MYBL1 POC1A DHX33 ACBD5

Decreased expression (239):
RPL5, RAB11FIP2, ARHGEF28, ASPN, EMC4, RGPD6, GPR176, RPL23A, ZMYND8, MAFA, VPS51, TPM1, SHISA4, PSAT1, CTDSPL, TRIM56, RPL9, RPL6, RPL13A, PDE4C, CASS4, MAP1B, RUBCNL, SPATS2L, CRIPTO,
ZNG1F, ZC3H8, NAP1L1, SLC39A10, ADCY9, MANSC4, HNRNPA3, ETV5, GULP1, STC2, PANK2, YAP1, SCD, HSPD1, UTRN, TMEM232, DLC1, PRKG1, RPL24, RPS16, RIMS3, UQCC6, NIPSNAP3B, SFRP5, MIEF2,
PDE6G, FRS2, LRRC8D, PLPP2, ANKRD11, PLAU, CCDC60, RYR2, RNF39, NXPH3, MMP21, FXYD2, FGF4, HGF, GLRA3, TMEM151B, PRDM16, ABCG4, ARSA, NR4A2, AMDHD1, IL17RD, LGALS9, AIPL1, ABCA13,
DLEC1, ZAR1L, LTF, ADAMTS15, SIAH3, GTF2A1L, KLK4, WDSUB1, GATA3, RPGRIP1, MZB1, SMTNL2, CER1, PWWP3B, OTP, PLEKHN1, SCN7A, ABHD4, NGFR, LINC02798, TMEM61, ZBTB16, CXCR5, C1QTNF2, CSPG5,
MSH5, RPS20, SCFD1, XPO6, ECPAS, DNAJB6, SETMAR, SEPTIN2, LRRC4B, TRIM71, DPPA4, CEP162, LMNB1, TNFRSF13C, DEPTOR, ZNF112, ACE, PSMC1, PARD3B, UBE2W, KIAA0825, ACER3, ZCWPW1, PLAAT3, HSD17B14,
TPX2, DYRK1B, KMT5C, GNPNAT1, CATSPERE, RPLP2, AASS, RPS8, PHB2, HNRNPA2B1, BANK1, PPFIA2, CD300A, ATP5MC2, EDARADD, PGAM2, USP9X, GNG7, RBPJ, HCN1, RPL28, BTBD9, SEMA3A, BTG2, CADPS,
RPL31, CACNA1E, RNF13, SNX4, MAPK6, FBN2, RPL26, FBXO24, BCL2, MYO6, PAWR, RABGAP1L, OSBP, RIPOR2, USP49, RGS5, KDM4C, PAPOLA, RPS12, DDAH2, F10, RFX4, RBMS3, G0S2, TXNL4A,
TRIM2, ZNF311, RACK1, OPTN, UBE2O, PTPRN, TTC39C, B4GALT6, UCMA, INVS, PBLD, TTI1, ARL16, DIAPH2, KCND1, RPS6, ZNF280D, GLI2, ZYG11A, RPSA, DNM3, ZNF267, RPS3, RNF41, USO1,
SWT1, HAUS5, DEF6, FRAT2, CACNA2D3, PDE4B, NR5A2, CHMP4A, LIN7A, MT1E, C6orf62, SLC7A5, B2M, ZNF511, MYOCD, RPL11, RPL14, BEST2, H2BC8, WWC1, IFT56, SYNJ2, SHOC1, NENF, CCN2,
MAZ, RPS29, WDR62, SERPINB9, CSNK2A2, DYRK2, WWP1, ZNF808, SERBP1, EPPK1, VPS37A, NXPH1, AUNIP, S100A10
